Organism: Homo sapiens
Source: Enrichr library LINCS L1000 Chem Pert
Set type: genes differentially expressed after treatment with a drug or compound
Resource: https://clue.io/

Up-regulated or higher (61):
- ABCE1 (ATP binding cassette subfamily E member 1)
- ADAP1 (ArfGAP with dual PH domains 1)
- ADH5 (alcohol dehydrogenase 5 (class III), chi polypeptide)
- ADM (adrenomedullin)
- AFF1 (ALF transcription elongation factor 1)
- AKAP13 (A-kinase anchoring protein 13)
- ANXA2P2 (annexin A2 pseudogene 2)
- APMAP (adipocyte plasma membrane associated protein)
- ARID1A (AT-rich interaction domain 1A)
- ARID4B (AT-rich interaction domain 4B)
- ATAD2 (ATPase family AAA domain containing 2)
- ATP2B1 (ATPase plasma membrane Ca2+ transporting 1)
- BTF3P11 (basic transcription factor 3 pseudogene 11)
- CCDC91 (coiled-coil domain containing 91)
- CCKAR (cholecystokinin A receptor)
- CCL19 (C-C motif chemokine ligand 19)
- CCND2 (cyclin D2)
- CDC14B (cell division cycle 14B)
- CDH17 (cadherin 17)
- CIRBP (cold inducible RNA binding protein)
- CLN3 (CLN3 lysosomal/endosomal transmembrane protein, battenin)
- CLN8 (CLN8 transmembrane ER and ERGIC protein)
- CNOT3 (CCR4-NOT transcription complex subunit 3)
- CNOT8 (CCR4-NOT transcription complex subunit 8)
- COPS8 (COP9 signalosome subunit 8)
- CTSB (cathepsin B)
- DDX19A (DEAD-box helicase 19A)
- ENPP1 (ectonucleotide pyrophosphatase/phosphodiesterase 1)
- ERG28 (ergosterol biosynthesis 28 homolog)
- EXT1 (exostosin glycosyltransferase 1)
- GUF1 (GTP binding elongation factor GUF1)
- HEBP1 (heme binding protein 1)
- HFE (homeostatic iron regulator)
- HLA-DRA (major histocompatibility complex, class II, DR alpha)
- HLTF (helicase like transcription factor)
- HNRNPA3 (heterogeneous nuclear ribonucleoprotein A3)
- HUS1 (HUS1 checkpoint clamp component)
- IDUA (alpha-L-iduronidase)
- IFI44L (interferon induced protein 44 like)
- IFT74 (intraflagellar transport 74)
- IGFBP1 (insulin like growth factor binding protein 1)
- IGFBP2 (insulin like growth factor binding protein 2)
- KBTBD2 (kelch repeat and BTB domain containing 2)
- KIF15 (kinesin family member 15)
- KLF9 (KLF transcription factor 9)
- L1CAM (L1 cell adhesion molecule)
- MATCAP2 (microtubule associated tyrosine carboxypeptidase 2)
- NOTCH1 (notch receptor 1)
- NPAS1 (neuronal PAS domain protein 1)
- NPBWR2 (neuropeptides B and W receptor 2)
- NR2F6 (nuclear receptor subfamily 2 group F member 6)
- NRG1 (neuregulin 1)
- PDIA6 (protein disulfide isomerase family A member 6)
- PHKA1 (phosphorylase kinase regulatory subunit alpha 1)
- PMP22 (peripheral myelin protein 22)
- PNLIPRP2 (pancreatic lipase related protein 2 (gene/pseudogene))
- RARB (retinoic acid receptor beta)
- RPS16 (ribosomal protein S16)
- TG (thyroglobulin)
- TMEM230 (transmembrane protein 230)
- ZNHIT3 (zinc finger HIT-type containing 3)

Down-regulated or lower (45):
- ACOT7 (acyl-CoA thioesterase 7)
- ADGRB3 (adhesion G protein-coupled receptor B3)
- ADO (2-aminoethanethiol dioxygenase)
- ALX3 (ALX homeobox 3)
- AOX1 (aldehyde oxidase 1)
- ATP2C2 (ATPase secretory pathway Ca2+ transporting 2)
- ATP5F1D (ATP synthase F1 subunit delta)
- ATRAID (all-trans retinoic acid induced differentiation factor)
- C2 (complement C2)
- C6 (complement C6)
- CASP6 (caspase 6)
- CAT (catalase)
- CD24 (CD24 molecule)
- CD68 (CD68 molecule)
- CDH19 (cadherin 19)
- CLTB (clathrin light chain B)
- CYB561D2 (cytochrome b561 family member D2)
- CYTH1 (cytohesin 1)
- DFFB (DNA fragmentation factor subunit beta)
- DOHH (deoxyhypusine hydroxylase)
- EIF1 (eukaryotic translation initiation factor 1)
- EPB41L2 (erythrocyte membrane protein band 4.1 like 2)
- EPHX2 (epoxide hydrolase 2)
- FAM149A (family with sequence similarity 149 member A)
- FBN1 (fibrillin 1)
- FMO2 (flavin containing dimethylaniline monoxygenase 2)
- GABRA2 (gamma-aminobutyric acid type A receptor subunit alpha2)
- GALE (UDP-galactose-4-epimerase)
- GATA3 (GATA binding protein 3)
- GGA1 (golgi associated, gamma adaptin ear containing, ARF binding protein 1)
- HSPA1A (heat shock protein family A (Hsp70) member 1A)
- IER3 (immediate early response 3)
- LOC100499177
- MACF1 (microtubule actin crosslinking factor 1)
- MBNL1 (muscleblind like splicing regulator 1)
- NRAS (NRAS proto-oncogene, GTPase)
- RALGDS (ral guanine nucleotide dissociation stimulator)
- RBMS1 (RNA binding motif single stranded interacting protein 1)
- SMNDC1 (survival motor neuron domain containing 1)
- SPEN (spen family transcriptional repressor)
- TIAM1 (TIAM Rac1 associated GEF 1)
- TMCO1 (transmembrane and coiled-coil domains 1)
- TOP2A (DNA topoisomerase II alpha)
- TSR3 (TSR3 ribosome maturation factor)
- UBE3C (ubiquitin protein ligase E3C)

Gene list: CPC006 THP1 6H-tg101348-11.1
